Silenced gene: ABHD5
Species: Homo sapiens
Database: CM4AI KOLF21J CRISPRi Gene Perturbation Atlas, Harmonizome

Up-regulated genes (271):
ABCA12, ABCA8, ABCC3, ABLIM3, ACKR2, ACO2, ACSBG2, ACY3, ADAM33, ADRA1B, ADRB2, AGAP2, AGBL1, AHSG, AKNAD1, AMBP, ANKMY2, AP5M1, ARAP2, ARID5A, ASB15, ASGR2, ASPA, AVPR2, BARX2,
C11orf42, C9orf57, CALY, CAPN14, CCER2, CCNI2, CCR4, CD200R1L, CD226, CD8B2, CDC25C, CEACAM6, CFAP73, CHIT1, CLDN22, COMMD1, COX6A2, CRLF2, CSGALNACT1, CST1, CST11, CSTL1, CTAGE9, CTRL, CXCR2,
CYFIP1, CYLC2, DERL2, DIAPH2, DKK2, DNAH10, DPH1, DSC1, DTD1, E2F8, ECSIT, EIF2S3B, EIF3J, ENPP6, EPO, EPSTI1, ERICH6B, ERN2, F11, FAIM2, FAM161B, FAM167A, FAM209B, FAM229B, FBXO28,
FBXO48, FCGR2B, FGF18, FGF20, FGF6, FGF9, FIBIN, FLACC1, GABRB1, GABRR1, GALNT9, GBP3, GJB1, GLRA3, GP1BB, GREP1, GRM7, GZMM, H3-7, H4C14, HHLA2, HIGD2A, HYDIN, ID3, IGFL4,
INCA1, INTU, IP6K3, IZUMO4, KALRN, KCNK15, KCNV1, KDM5C, KIRREL2, KLHL35, LAMA4, LAMB1, LAMB3, LAMB4, LBHD1, LCNL1, LDB1, LGI1, LIMCH1, LOC122539214, LOXL4, MAB21L1, MAFK, MAG, MAGED4,
MAMDC4, MAPK11, MCCD1, MEIS2, MEOX1, METTL6, MFAP4, MLN, MMP3, MOG, MOGAT1, MOGAT3, MORN5, MPIG6B, MPL, MRLN, MRPL46, MSX1, MUC3A, MYOT, MZF1, NANOS2, NBPF1, NDST4, NIPAL4,
NIPSNAP3B, NLRP4, NOX3, NPSR1, NRDE2, NRSN1, NWD2, NXNL1, NXPE1, OCEL1, OR56A3, OR8D4, ORM2, P2RY8, PARD6B, PCDHB15, PCDHB6, PCDHB9, PCDHGC3, PDE6C, PEX19, PEX5, PHF24, PKNOX2, PLA2G2C,
PLCZ1, PLGLB1, PNLDC1, PNLIPRP3, PNMA6F, POLR2J2, POMC, POMGNT1, PPDPFL, PRDM6, PROC, PRRX1, PRSS21, PRSS57, PRTN3, PTGER4, PXDC1, PYDC1, RBM38, RBP4, RGS8, RHBDD3, RSPH4A, RTP1, SAG,
SCN10A, SDR42E2, SEMA3B, SEPTIN12, SERF1A, SFRP5, SGPP2, SHD, SIGLEC9, SLA2, SLC2A7, SLC34A2, SLC38A6, SLC39A4, SLC9A3, SLPI, SMCR8, SMIM20, SMIM35, SMIM41, SNX11, SOS2, SPATS1, SPDYE10, SPINK4,
SPMIP10, SPMIP9, SPNS2, SPTB, STAB2, STX1A, SURF4, SYNGR2, TAF7, TBC1D22B, TBC1D28, TBL2, TCIRG1, TESK2, TEX101, TFR2, THEMIS, THSD1, TMEM184A, TMEM238L, TMEM79, TMOD4, TNFAIP3, TNFSF8, TNNI1,
TPRX1, TREX2, TRIM55, TSR2, UPK1B, UPK3B, UPK3BL2, VAV3, VCAN, VWA5B1, WDR48, WLS, WNT7B, XKRX, YKT6, ZDHHC11B, ZMAT4, ZNF133, ZNF415, ZNF436, ZNF543
